Oleic acid_CFPAC-1
Homo sapiens, Harmonizome dataset Tahoe Therapeutics Tahoe 100M Perturbation Atlas

Oleic acid perturbation in CFPAC-1 cell line (Tahoe Therapeutics)

Set type: drug perturbation
Association: gene-drug perturbation associations by differential expression of gene following drug perturbation
Measurement: gene expression by RNA-seq

Increased expression (100):
- FTH1 (ferritin heavy chain 1)
- GAPDH (glyceraldehyde-3-phosphate dehydrogenase)
- IGFBP3 (insulin like growth factor binding protein 3)
- FNDC3B (fibronectin type III domain containing 3B)
- TGM2 (transglutaminase 2)
- KRT19 (keratin 19)
- APOL1 (apolipoprotein L1)
- LAMA4 (laminin subunit alpha 4)
- EFNA5 (ephrin A5)
- IFI27 (interferon alpha inducible protein 27)
- H1-0 (H1.0 linker histone)
- SPTBN1 (spectrin beta, non-erythrocytic 1)
- PITPNC1 (phosphatidylinositol transfer protein cytoplasmic 1)
- PLEC (plectin)
- MMP7 (matrix metallopeptidase 7)
- LOC112694756 (uncharaterized LOC112694756)
- SP100 (SP100 nuclear body protein)
- MX1 (MX dynamin like GTPase 1)
- RNF213 (ring finger protein 213)
- EXT1 (exostosin glycosyltransferase 1)
- ZSWIM6 (zinc finger SWIM-type containing 6)
- PFKFB3 (6-phosphofructo-2-kinase/fructose-2,6-biphosphatase 3)
- MX2 (MX dynamin like GTPase 2)
- LCN2 (lipocalin 2)
- SGMS2 (sphingomyelin synthase 2)
- HLA-A (major histocompatibility complex, class I, A)
- SERPINA1 (serpin family A member 1)
- MYO1E (myosin IE)
- CAMK1D (calcium/calmodulin dependent protein kinase ID)
- IFIT2 (interferon induced protein with tetratricopeptide repeats 2)
- FTL (ferritin light chain)
- HIVEP2 (HIVEP zinc finger 2)
- B2M (beta-2-microglobulin)
- KYNU (kynureninase)
- IFIT3 (interferon induced protein with tetratricopeptide repeats 3)
- NRG3 (neuregulin 3)
- TBC1D8 (TBC1 domain family member 8)
- PARP14 (poly(ADP-ribose) polymerase family member 14)
- ITGA2 (integrin subunit alpha 2)
- SFTPA2 (surfactant protein A2)
- RAD51B (RAD51 paralog B)
- MMP14 (matrix metallopeptidase 14)
- GRB10 (growth factor receptor bound protein 10)
- FAM107B (family with sequence similarity 107 member B)
- ARHGAP26 (Rho GTPase activating protein 26)
- EPAS1 (endothelial PAS domain protein 1)
- TSC22D2 (TSC22 domain family member 2)
- SMAD3 (SMAD family member 3)
- CP (ceruloplasmin)
- HLA-C (major histocompatibility complex, class I, C)
- ATXN1 (ataxin 1)
- PPDPF (pancreatic progenitor cell differentiation and proliferation factor)
- VEGFA (vascular endothelial growth factor A)
- BZW1 (basic leucine zipper and W2 domains 1)
- RIGI (RNA sensor RIG-I)
- RSAD2 (radical S-adenosyl methionine domain containing 2)
- ECE1 (endothelin converting enzyme 1)
- SEPTIN9 (septin 9)
- KIAA1217 (KIAA1217)
- TNFRSF6B (TNF receptor superfamily member 6b)
- PPARD (peroxisome proliferator activated receptor delta)
- STC1 (stanniocalcin 1)
- STAT1 (signal transducer and activator of transcription 1)
- DCBLD2 (discoidin, CUB and LCCL domain containing 2)
- KRT18 (keratin 18)
- ZMIZ1 (zinc finger MIZ-type containing 1)
- SH3KBP1 (SH3 domain containing kinase binding protein 1)
- F11R (F11 receptor)
- NR3C1 (nuclear receptor subfamily 3 group C member 1)
- NFE2L2 (NFE2 like bZIP transcription factor 2)
- DSG2 (desmoglein 2)
- CD74 (CD74 molecule)
- LOC102724023 (glutamine amidotransferase class 1 domain containing 3B)
- SEMA3C (semaphorin 3C)
- BCL2L1 (BCL2 like 1)
- ZC3HAV1 (zinc finger CCCH-type containing, antiviral 1)
- ZC3H12C (zinc finger CCCH-type containing 12C)
- MAML2 (mastermind like transcriptional coactivator 2)
- FOS (Fos proto-oncogene, AP-1 transcription factor subunit)
- IFIT1 (interferon induced protein with tetratricopeptide repeats 1)
- DDX60 (DExD/H-box helicase 60)
- GNPDA1 (glucosamine-6-phosphate deaminase 1)
- SAMD9 (sterile alpha motif domain containing 9)
- LAMC2 (laminin subunit gamma 2)
- NEDD4L (NEDD4 like E3 ubiquitin protein ligase)
- CMIP (c-Maf inducing protein)
- IFI6 (interferon alpha inducible protein 6)
- TMC5 (transmembrane channel like 5)
- PMP22 (peripheral myelin protein 22)
- SERPINB1 (serpin family B member 1)
- BIRC3 (baculoviral IAP repeat containing 3)
- ATF3 (activating transcription factor 3)
- CATSPERB (catsper channel auxiliary subunit beta)
- ABTB2 (ankyrin repeat and BTB domain containing 2)
- P4HB (prolyl 4-hydroxylase subunit beta)
- SLC12A2 (solute carrier family 12 member 2)
- TNIP1 (TNFAIP3 interacting protein 1)
- NHS (NHS actin remodeling regulator)
- HILPDA (hypoxia inducible lipid droplet associated)
- INTS6 (integrator complex subunit 6)

Decreased expression (100):
UBC, PTMA, TMSB10, ITGB1, RPS27A, CTNND1, NAMPT, HIF1A, LAMB3, FLNB, OGA, HSP90AB1, KANSL1, SCD, TMSB4X, FUT8, ACTG1, ARL6IP1, PCBP2, EIF1, RBM39, RPL23, SPAG9, PICALM, STRN3,
AKAP13, BCAT1, ASPH, ADAM9, PGK1, WIPF2, POTEF, HSP90B1, HSPA5, RTN4, CTNNA1, NPM1, TRIO, RAB6A, PRRC2C, TOP1, HNRNPU, SEMA3A, RPS3, KDM3A, RASA2, SLC25A36, GPRC5A, MT1X, NPEPPS,
KMT2C, UBE2D3, SPDYA, CCNL1, JUN, MYL6, VMP1, VIM, ACTN4, RBPJ, DTNA, CANX, F3, FRYL, WSB1, DYNC1H1, ENO1, HNRNPH1, ARID4B, CD47, CD46, USP53, CLIP4, YTHDC1, CD2AP,
ITPRID2, COG5, JMJD1C, P4HA1, SNAPC1, FOXO3, TM9SF3, CAP1, TMEM165, CCNY, CALR, KLF6, NIPBL, ACTR3, PLAUR, RPL9, GCC2, PDIA6, TFG, ELF3, MYO6, ACBD3, MNAT1, FNIP1, RAP1B
